Organism: Homo sapiens
Source: Enrichr library LINCS L1000 Chem Pert
Set type: genes differentially expressed after treatment with a drug or compound
Resource: https://clue.io/

Up-regulated or higher (94):
ACTL7A, ADGRE5, AGK, AGRN, AKR1C1, ALDH6A1, ALG12, AMDHD2, AOX1, API5, APLNR, ARG2, ATN1, ATP2C1, ATP5F1D, BCKDHB, BEX4, BHLHE40, BIRC2, BIRC3, BIRC5, C2orf72, CACTIN, CALU, CARMIL1,
CCHCR1, CCR9, CCZ1, CDC14A, CHD5, CHRNG, CLASP2, CMAS, CNOT6, COL10A1, CPNE6, CRISP1, CRTC3, CRY2, CS, CTSB, CXCR5, DBI, DCAF11, DDX31, DLEC1, DPT, DTX2, EIF2B3, ELP4,
EMILIN1, EPB41L1, F7, FRS2, GABRP, GCLC, HFE, HMGXB4, HNRNPL, HTR3A, IFNGR1, IL17RB, IQCH, ITGA2B, JPT2, KATNA1, KIFC3, LINC00574, MAP2K2, MFNG, MKKS, MTMR7, NAV2, NCR3, NPAS2,
NR0B1, NR0B2, NR3C1, NTRK2, P2RY2, PGM1, PPIB, PPID, PPIG, PRAF2, PTPN13, PTPRC, RAB27A, RELB, SORBS3, ST3GAL6, TANK, TBC1D1, ULK2

Down-regulated or lower (43):
ABHD2, AHSA1, ALDOB, APOC4, ASB4, ASGR2, ASIC2, ASPN, ATP2B2, CALM1, CD3G, CD4, CGGBP1, CHCHD7, CLCNKB, CYP1A1, DPYD, DSCR4, DUSP4, EBF2, EHBP1, EIF4A1, ERAP1, FBLN2, FNDC3A,
GATA3, HLF, HSPH1, HTT, IGF2R, IGHM, MELK, MYBL2, NCK2, PGRMC1, PLK1, PTPRK, PYGL, RFC2, RLBP1, RNH1, ST7, STAT5B

Set: CPC006 NCIH596 6H-pp-30-11.1
